CPC007 HA1E 24H-ncgc00181920-01-10.0
Homo sapiens, Enrichr library LINCS L1000 Chem Pert

Set type: genes differentially expressed after treatment with a drug or compound
Resource: https://clue.io/

Up-regulated or higher (18):
- DNAJC9 (DnaJ heat shock protein family (Hsp40) member C9)
- DDX27 (DEAD-box helicase 27)
- PTK2B (protein tyrosine kinase 2 beta)
- GNA15 (G protein subunit alpha 15)
- AP3S2 (adaptor related protein complex 3 subunit sigma 2)
- ADH5 (alcohol dehydrogenase 5 (class III), chi polypeptide)
- XK (X-linked Kx blood group antigen, Kell and VPS13A binding protein)
- IL16 (interleukin 16)
- FAM234B (family with sequence similarity 234 member B)
- ITGB4 (integrin subunit beta 4)
- SLC35A1 (solute carrier family 35 member A1)
- MBNL1 (muscleblind like splicing regulator 1)
- CTF1 (cardiotrophin 1)
- BABAM2 (BRISC and BRCA1 A complex member 2)
- MCM3 (minichromosome maintenance complex component 3)
- CCDC85B (coiled-coil domain containing 85B)
- DDX19A (DEAD-box helicase 19A)
- CD68 (CD68 molecule)

Down-regulated or lower (57):
ABCA5, ADAMTS7, AFM, AP1M2, APMAP, APOOL, ARHGAP28, ASIC2, ATP6V0E1, ATRX, BATF, BMP3, BZW1, CA12, CACNB2, CALU, CCL5, CDC14B, CDC40, CHRDL1, CHRNA3, CNOT3, CNOT7, CNOT8, CPNE6,
CPOX, DOCK9, ENPP1, EP400, EPHA7, EPS8L2, FKBP1A, GNAI3, GNB5, GOLGA1, HDGFL3, HLA-DRA, HTR5A, NAXD, NFIB, NOP14-AS1, NOTCH1, NR2E3, NRF1, NUDT21, ODR4, PSME4, RNASEH2A, SH3BP5, SLC22A1,
TMEM230, TRIM2, XBP1, ZNF783, ZNF787, ZNHIT2, ZNHIT3
